Set: TP53INP2_KO_GSE54917_384_mouse_Quadriceps muscle
Species: Mus musculus (genes given as human orthologs)
Database: Harmonizome dataset GEO Signatures of Differentially Expressed Genes for Gene Perturbations
Study: GSE54917
Link: http://www.ncbi.nlm.nih.gov/geo/query/acc.cgi?acc=GSE54917
Set type: gene perturbation
Association: gene-gene associations by differential expression of gene A following perturbation of gene B
Measurement: gene expression by microarray

Increased expression (224):
ABCA8, ACP6, ACTG1, ACTL9, ACTR3B, ADAMTS8, AFTPH, AIFM3, AMY2A, ANKRD10, ANKRD39, APOBEC1, ASB15, ASPN, ATG10, ATP4A, ATP8A1, BARHL1, BAZ1B, BCL6, BMPR1A, BMPR1B, BPHL, BRAT1, BRINP2,
BTLA, C1QB, CAPNS2, CATSPERD, CAV2, CCN1, CCN2, CD163, CD28, CD96, CERCAM, CHODL, CNOT7, CNPY2, CNTLN, CNTNAP1, COL11A1, COL15A1, COL1A1, COL3A1, COX6B1, COXFA4L2, CR2, CRIP3, CSAD,
CSF1R, CTNNA3, CTSK, CTSS, CYB561, DACH2, DAP, DEPDC1, DIABLO, DKK2, DNAJC17, DNASE2, DOCK11, EHBP1, EIF2B5, ELL3, ENTPD4, EPS8L2, ERICH3, EXOC3L2, EXPH5, FADS3, FAM3C, FAS, FASN,
FGD3, FGFR2, FN1, FNIP1, FNIP2, FRAS1, FZD9, G6PC2, GAB3, GAS2L3, GDF5, GJA10, GLB1L2, GMNN, GTF2H4, HCRTR1, HOXA13, HSD17B4, IGFBP5, IKBKG, IMPA1, ING1, INVS, ITPRIP, KCNG4,
KCNK1, KDM2A, KHDRBS3, KIF24, KLK3, KRCC1, LDLR, LGALS3, LGALS4, LMOD3, LRRC42, LUM, LVRN, MAP2K2, MAP2K6, MAP7, MBTPS1, MCAM, MEF2C, MGRN1, MGST2, MLPH, MPP3, MRC1, MRPL28,
MRPL53, MSH3, MYH7, MYLK4, MYO19, MYO1A, NAT8, NDRG4, NECAB2, NEDD8, NEXMIF, NLN, NMRAL1, NMUR1, NPR3, NT5C1B, NUDT6, OBI1, OGN, OSR2, OTUD1, PDCD7, PDE7A, PDZD4, PF4,
PIK3CD, PLA2G2C, PLK3, PLXNC1, PM20D2, PMEPA1, PMP2, POSTN, PPARGC1A, PPM1K, PPP3CC, PRDM6, PRKD1, PROKR1, PRSS23, PRTN3, PRUNE2, PTPRC, PTX4, RAB33A, RBP4, RBP7, RCN1, REP15, RLBP1,
RNF17, RPL26, RPS6KA5, SEC11C, SELENOK, SFTPD, SHISA7, SLC15A5, SLC18B1, SLC23A1, SLC25A13, SLC25A30, SLC25A33, SLC25A37, SLC6A4, SMARCA1, SMARCD1, SMCR8, SNCA, SOX15, SSX2IP, SYT16, TBPL1, TENM3, TF,
THBD, TIPARP, TM2D1, TMC4, TMEM202, TMEM37, TMEM47, TMT1B, TNK2, TNNT1, TRAPPC9, TRIM66, TSGA10, TVP23B, UFSP1, UGT8, UPF3B, VEGFC, ZBBX, ZC2HC1B, ZC3HAV1L, ZNF12, ZNF14, ZNF148

Decreased expression (246):
AAMP, ABCC3, ABCE1, ABCG8, ABTB1, ACSF2, ADAM10, AEBP1, AIMP2, AKAP12, ALDH1A3, ANKH, ANKRD1, ANKRD52, APEX2, APOLD1, AREG, ATP1B2, ATP8A2, ATPAF1, B4GALT1, B4GALT5, BCL6B, BCL7B, BCOR,
BEND3, BHLHE40, BRF2, CBLL1, CCER1, CD68, CDKN1A, CECR2, CENPB, CEP192, CEP70, CFTR, CHMP2A, CISH, CLDN12, CLDN15, CMBL, CNKSR1, CNKSR3, COL9A3, COX20, CPEB4, CPNE2, CSMD1, CTSG,
CUL7, DDX50, DGKQ, DGUOK, DMRT3, DNAAF6, DNAJB1, DNAJC16, DUSP1, DUSP6, EEF1AKMT1, EEFSEC, EHD4, EHHADH, EML5, ENO2, ERMP1, ESPL1, ETV6, FAM110B, FAM216B, FAM229A, FAU, FBP2, FBXL6,
FEM1B, FERMT3, FGFBP1, FKBP10, FLRT1, FZD4, FZR1, GDF11, GEM, GLUD1, GMEB2, GNE, GOLGA2, H2AX, H3C3, H3C7, HK1, HOXA5, HOXD9, HSF4, HTR2B, HTR2C, HTRA4, ILK, INSIG1,
IRF2BPL, IRS1, IRX3, KANSL2, KAZALD1, KCNK13, KCNT1, KLF2, KLF4, KLHL30, KLHL40, KLK4, KLRD1, LAMP1, LCP1, LINGO3, LMAN2L, LMCD1, LRRC8D, LSM6, MAPRE3, MC2R, MEOX2, METAP1, MFSD6L,
MGAT4B, MPZL1, MRPS15, MUSTN1, MYBPH, MYO18A, MYOD1, NCDN, NDUFA8, NEDD9, NEU2, NFATC4, NIPA2, NOS1, NPC2, NPY, NR2C1, NRIP1, OPA3, PDE10A, PHOSPHO1, PITX1, PLVAP, PMM1, POLD1,
POPDC2, PPARGC1B, PPP1R15A, PPP1R26, PPP1R3D, PPP6R1, PRKAG3, PSAPL1, PSAT1, PTPDC1, RAB3GAP1, RAB4A, RALB, RAMP1, RAP1GDS1, RASD2, RECK, REPIN1, RHBDD3, RIMBP2, RNF157, RPL15, RPL30, RPP25, RPS27A,
RRAS2, SALL1, SCFD2, SFXN3, SGO1, SHISA2, SIRAL2, SIRT3, SKIL, SLC35B4, SLC7A1, SLC7A2, SLC9A8, SLU7, SMARCD2, SOCS2, SORT1, SP1, SPSB4, ST3GAL2, ST6GAL2, STARD3NL, STBD1, STT3A, STX12,
STX6, TAF5, TCF24, TDO2, TEX19, TFPI, TGIF1, TGM3, TLE6, TM4SF4, TMC7, TMCC2, TMEM219, TMEM259, TMEM70, TNFRSF12A, TOB2, TP53BP1, TP53INP2, TPRA1, TRMT61A, TUBA1C, TUBA8, TUBB6, TYRO3,
UCHL3, UCK2, UGT2B7, USP38, VPS13C, VTN, WDFY1, WDR19, WNT2B, WNT4, XBP1, XIRP1, ZBTB39, ZCCHC8, ZFAND2A, ZFC3H1, ZFP30, ZNF143, ZNF516, ZNF565, ZNF574
